Organism: Mus musculus
Source: Enrichr library SysMyo Muscle Gene Sets
Set type: genes differentially expressed in disease samples or models against controls
Resource: http://sys-myo.rhcloud.com/

Down-regulated or lower (6):
Abhd1 Eci1 GM15440 Gmpr Ip6k3 Sln

Set: MGS906 Murine age6wk heart DominantNegative Mitochond Ca2 Uniporter v WT GSE62049
Study: GSE62049
